SLC37A4
Homo sapiens, CM4AI KOLF21J CRISPRi Gene Perturbation Atlas, Harmonizome

Up-regulated genes (228):
ABCC9, ABHD12B, ACKR1, ACTR3C, ADGRE3, ADH6, ADORA3, ADRA2A, AGAP2, AIPL1, ALAS2, ALDH3B1, ANKRD62, ANO3, ANXA2R, ANXA8, ARGFX, ARHGAP40, ARL5C, ASDURF, ASIC4, BAIAP2L2, BIN2, BMP5, BOLL,
BRDT, C10orf53, C18orf54, C19orf38, C2orf78, C5AR2, CABCOCO1, CACNG1, CCDC83, CCL24, CCN6, CD22, CD48, CD5L, CDK5R1, CDK6, CEACAM21, CELF6, CFP, CHRD, CHRM1, CLCF1, COXFA4L2, COXFA4L3, CTSF,
DCAF4L1, DCPS, DEFB107A, DEFB134, DIO1, DLL4, DNAAF6, DNAH12, DNAJB13, DNASE1L2, DOCK11, DQX1, DRICH1, EDDM3A, ELOVL3, EMX2, EOMES, EPHA10, EPHA8, ERICH6B, ERVV-2, EXO1, EXOC1L, FAM186A, FBXL19,
FBXO47, FCGR3A, FCN3, FKBP1C, FNDC1, FSHR, FXR2, FZD1, G3BP1, GATA1, GHITM, GJB3, GPHN, GPR149, GPR17, GPR179, GPR26, H2BC21, HBG2, HCRTR1, HHATL, HNF4A, INTS9, IRF4, IRX4,
ISL2, ITFG2, KCNK10, KHDC3L, KISS1, LBHD1, LOXL4, LRRC46, LRRC52, LRRC63, LY6H, MBD3L3, MED24, MMP20, MOBP, MYO6, NDRG1, NF2, NPAS4, NPFFR1, NPIPB9, NR4A3, NUGGC, NUP210L, NXPE1,
OOSP1, OR2B6, OR2J1, OR4M2, OR52E4, OR52N2, OR52N4, OR56A3, P2RX7, PACRG, PADI6, PALMD, PAX7, PCDHA7, PCDHB15, PCDHGA8, PDE1A, PDE1B, PDE6C, PF4V1, PHC2, PIK3R6, PITX2, PKD2L1, PKIB,
PLEKHG7, PLPP4, PNLIPRP1, POU2F1, PPBP, PPP1R3A, PPP1R3G, PSG3, PSMA8, PSORS1C1, PTH1R, RAB7B, RAMP3, RBMX, REG1A, RETNLB, RFPL3, RFTN2, RGPD3, RGS11, RNASE7, RTN4RL1, RUNX1T1, SCRT2, SDSL,
SERTM1, SERTM2, SH2D6, SHC4, SHCBP1L, SLC16A4, SLC16A6, SLC36A2, SLC4A1, SLC6A2, SLN, SMIM45, SMPD3, SOSTDC1, SPACA9, SPATA22, SPATA31G1, SPATA31H1, SPEF1, SPEM2, SPSB1, SRA1, STMN4, SYT15, TBX3,
TBX5, TCAP, TECRL, TEX53, TKTL1, TNFSF15, TPTE, TRIM50, TTC1, TTC9B, TXNDC9, UMAD1, UMODL1, VAV2, VGLL2, VGLL4, WNT8B, WNT9B, WRAP53, XYLT1, YPEL4, ZC3H11C, ZC3H11D, ZC3H7B, ZNF384,
ZNF490, ZNF662, ZSCAN4
